Aspirin_CHP-212
Homo sapiens, Harmonizome dataset Tahoe Therapeutics Tahoe 100M Perturbation Atlas

Aspirin perturbation in CHP-212 cell line (Tahoe Therapeutics)

Set type: drug perturbation
Association: gene-drug perturbation associations by differential expression of gene following drug perturbation
Measurement: gene expression by RNA-seq

Increased expression (100):
- TENT5A (terminal nucleotidyltransferase 5A)
- MEIS2 (Meis homeobox 2)
- VCL (vinculin)
- LGR5 (leucine rich repeat containing G protein-coupled receptor 5)
- ITPRID2 (ITPR interacting domain containing 2)
- GBE1 (1,4-alpha-glucan branching enzyme 1)
- PSD3 (pleckstrin and Sec7 domain containing 3)
- VMP1 (vacuole membrane protein 1)
- ARID5B (AT-rich interaction domain 5B)
- ZSWIM6 (zinc finger SWIM-type containing 6)
- MBNL2 (muscleblind like splicing regulator 2)
- VEGFA (vascular endothelial growth factor A)
- SRP54 (signal recognition particle 54)
- CD55 (CD55 molecule (Cromer blood group))
- RB1CC1 (RB1 inducible coiled-coil 1)
- DSCAM (DS cell adhesion molecule)
- ASPM (assembly factor for spindle microtubules)
- ZNF292 (zinc finger protein 292)
- ARHGEF12 (Rho guanine nucleotide exchange factor 12)
- CD46 (CD46 molecule)
- STC1 (stanniocalcin 1)
- FNDC3A (fibronectin type III domain containing 3A)
- BNIP3L (BCL2 interacting protein 3 like)
- HERC4 (HECT and RLD domain containing E3 ubiquitin protein ligase 4)
- DDB2 (damage specific DNA binding protein 2)
- GSK3B (glycogen synthase kinase 3 beta)
- PRPF8 (pre-mRNA processing factor 8)
- TBC1D22A (TBC1 domain family member 22A)
- RPS6KB1 (ribosomal protein S6 kinase B1)
- EIF4B (eukaryotic translation initiation factor 4B)
- DISP1 (dispatched RND transporter family member 1)
- TLE4 (TLE family member 4, transcriptional corepressor)
- AHR (aryl hydrocarbon receptor)
- CDC42BPA (CDC42 binding protein kinase alpha)
- BLTP1 (bridge-like lipid transfer protein family member 1)
- ADAM20 (ADAM metallopeptidase domain 20)
- TPST1 (tyrosylprotein sulfotransferase 1)
- DIAPH3 (diaphanous related formin 3)
- AP1G1 (adaptor related protein complex 1 subunit gamma 1)
- METTL15 (methyltransferase 15, mitochondrial 12S rRNA N4-cytidine)
- GLCCI1 (glucocorticoid induced 1)
- RFC3 (replication factor C subunit 3)
- NGLY1 (N-glycanase 1)
- SNX14 (sorting nexin 14)
- CDH10 (cadherin 10)
- WDR49 (WD repeat domain 49)
- PLAT (plasminogen activator, tissue type)
- NRIP1 (nuclear receptor interacting protein 1)
- MBD5 (methyl-CpG binding domain protein 5)
- CNOT1 (CCR4-NOT transcription complex subunit 1)
- CEP152 (centrosomal protein 152)
- CASC3 (CASC3 exon junction complex subunit)
- MMAB (metabolism of cobalamin associated B)
- NBAS (NBAS subunit of NRZ tethering complex)
- GPCPD1 (glycerophosphocholine phosphodiesterase 1)
- CENPF (centromere protein F)
- TANC1 (tetratricopeptide repeat, ankyrin repeat and coiled-coil containing 1)
- COG6 (component of oligomeric golgi complex 6)
- RPS6KA3 (ribosomal protein S6 kinase A3)
- FN1 (fibronectin 1)
- UBE3C (ubiquitin protein ligase E3C)
- N4BP2L2 (NEDD4 binding protein 2 like 2)
- AVL9 (AVL9 cell migration associated)
- TOP2A (DNA topoisomerase II alpha)
- CEP192 (centrosomal protein 192)
- OGA (O-GlcNAcase)
- ABCA5 (ATP binding cassette subfamily A member 5)
- ETNK1 (ethanolamine kinase 1)
- PFKFB4 (6-phosphofructo-2-kinase/fructose-2,6-biphosphatase 4)
- ZZZ3 (zinc finger ZZ-type containing 3)
- KIAA1217 (KIAA1217)
- ZNF638 (zinc finger protein 638)
- FER (FER tyrosine kinase)
- WWTR1 (WW domain containing transcription regulator 1)
- CBX5 (chromobox 5)
- SEC14L1 (SEC14 like lipid binding 1)
- UTY (ubiquitously transcribed tetratricopeptide repeat containing, Y-linked)
- HIVEP2 (HIVEP zinc finger 2)
- IL6ST (interleukin 6 cytokine family signal transducer)
- SECISBP2 (SECIS binding protein 2)
- AGPAT5 (1-acylglycerol-3-phosphate O-acyltransferase 5)
- KAT6B (lysine acetyltransferase 6B)
- ZMAT3 (zinc finger matrin-type 3)
- RBMS1 (RNA binding motif single stranded interacting protein 1)
- ATP2B1 (ATPase plasma membrane Ca2+ transporting 1)
- USPL1 (ubiquitin specific peptidase like 1)
- PCF11 (PCF11 cleavage and polyadenylation factor subunit)
- ARHGAP26 (Rho GTPase activating protein 26)
- PCTP (phosphatidylcholine transfer protein)
- USP33 (ubiquitin specific peptidase 33)
- RUNX1 (RUNX family transcription factor 1)
- GOLPH3L (golgi phosphoprotein 3 like)
- LYSMD3 (LysM domain containing 3)
- ARHGEF7 (Rho guanine nucleotide exchange factor 7)
- BCL2L13 (BCL2 like 13)
- ARFGEF1 (ARF guanine nucleotide exchange factor 1)
- ASTL (astacin like metalloendopeptidase)
- KAT7 (lysine acetyltransferase 7)
- SNU13 (small nuclear ribonucleoprotein 13)
- ELP3 (elongator acetyltransferase complex subunit 3)

Decreased expression (100):
DDX1, IGF2, NRG1, LSAMP, PTMA, NALF1, GAPDH, VIM, RPS6, HSP90AA1, RPL23, AKAP12, RPLP1, ACTG1, SYT1, TPT1, RPL35A, TRIO, COL1A1, HSP90B1, THSD4, RBPJ, TMSB10, LPIN1, EXT1,
PABPC1, RPL38, HSPD1, RPL19, BMPR2, TRIB2, MAP1B, RPS24, COL3A1, FTL, B2M, FMN1, KPNB1, HSP90AB1, RPS12, BCAS3, RBMS3, DDX5, CUX1, RPL34, CADM2, HIP1, PTPRD, ZNF804A, EIF3A,
NAP1L1, RPL26, RPS3, RPL36, MSI2, PARD3, IER3, AHNAK, EIF1, ASH1L, H3-3B, LRFN5, SP100, BPTF, RPS27, SMARCC1, CCND1, GNAS, DNAH14, RPL12, EIF5B, RPS17, GULP1, COL4A5, REV3L,
ARID4B, RPL31, PRKDC, ATRX, NUCKS1, BICD1, MEF2A, LRRFIP1, TPM4, RPS25, RPL32, RPL37A, B3GALT1, SMURF2, CRH, PRKCA, CALR, EIF4A1, RPS14, IFI16, RPL7A, RPS19, PTPRK, GREM2, RPL37
